GSE239844 4 V 5 CRIZOTINIB HUMAN
Homo sapiens, Enrichr library RummaGEO DrugPerturbations 2025

Study: GSE239844
Set type: genes differentially expressed after treatment with a drug or compound
Resource: https://rummageo.com/

Up-regulated or higher (548):
ABAT, ABHD4, ABTB1, ABTB2, ACAD10, ACOT8, ACTBL2, ADAD2, ADAM10, ADAM17, ADAMTS13, ADCY7, ADPRHL1, AFAP1, AFF1, AGFG2, AHNAK2, AJUBA, ALAD, ALDH4A1, ALPG, ALPP, ALS2CL, AMY1A, ANO9,
AOPEP, AP4M1, AP5Z1, APP, ARF5, ARHGAP20, ARHGAP24, ARHGAP35, ARHGAP4, ARHGEF17, ARHGEF18, ARMCX1, ARMCX3, ARMCX6, ARSD, ARVCF, ATF7-NPFF, ATG13, ATG9B, ATOH8, ATP10B, ATP1A2, ATP6AP1, ATXN1, ATXN1L,
AZIN2, B3GALT4, B3GNT8, BAHCC1, BBS12, BBS9, BCKDHB, BCL11B, BCL2L11, BDH2, BIRC7, BMF, BMP1, BMP2, BMP8B, BMPR2, BPHL, BRD3, BRD3OS, BSDC1, BTG2, C11orf71, C12orf76, C5AR1, C5orf24,
C6orf132, C6orf89, CABLES1, CABYR, CACFD1, CACNA2D4, CADM4, CADPS, CAPN13, CASP6, CATSPERB, CCDC80, CCSER1, CD24, CD47, CDKL4, CDKN2B, CELA3B, CELSR3, CGN, CHD6, CHKB, CHL1, CHMP1B, CLCN7,
CLDN8, CLEC7A, CLIC2, CLIC3, CLIP4, CLU, CNTNAP5, COL5A2, COPG1, CORIN, CPA4, CPE, CRACDL, CRIP2, CROT, CRTAC1, CRY2, CTDSP2, CTIF, CTNND1, CTSF, CTSO, CUL7, CXCL16, CYB5A,
CYBC1, CYP1B1, CYP2B6, CYP2U1, CYRIA, DAAM2, DAGLB, DBNDD1, DCAF12, DCAF6, DDAH2, DDR1, DEPTOR, DGCR2, DIP2A, DNAAF11, DNAH5, DNAI4, DNAI7, DNAJB4, DNASE1, DNASE1L1, DNASE2, DOCK3, DOK4,
DOK7, DUSP10, DUSP12, DYRK1B, ECH1, EDIL3, EFCAB12, EFHC1, EFNA1, EFNA4, EFNB1, ELAVL4, ENTPD8, ENTREP1, EPHX2, EPOR, EPS8L2, ERBB2, ERMAP, ERV3-1, ESR1, ETHE1, EVPLL, EXOC7, FAM117B,
FAM120B, FAM135A, FAM168A, FAM209A, FAM47E-STBD1, FBN1, FBXL2, FBXO2, FBXO32, FBXW10B, FHDC1, FIBP, FLRT3, FLVCR2, FNDC3B, FOLR2, FOXD3, FSCB, FSTL5, FTH1, FYCO1, FZD2, GABARAPL1, GABRE, GALNT11,
GASK1B, GDE1, GDNF, GLCCI1, GNS, GOLGA6B, GOLGA6L2, GOLGB1, GPR108, GPR65, GPRC5A, GPRIN2, GPSM1, GRAMD2A, GRK1, GRM1, GSDME, GSN, GSTA4, GSTZ1, GTF2I, H2AC6, H2BC21, H4C15, HADHB,
HCN4, HEG1, HEXD, HFE, HHAT, HHLA2, HIGD1C, HINFP, HIP1R, HMOX1, HS1BP3, HSD11B1L, HSPA1A, HSPG2, HTR4, IFNAR2, IHO1, IL2RB, ING4, INMT, INPP4A, INPP4B, INPPL1, IP6K2, IQCN,
IQSEC2, IRF4, IRGC, ITPK1, JDP2, JHY, JMY, JUP, KANSL3, KAT14, KCNH1, KCNH8, KCNJ9, KCNS3, KERA, KHDC1L, KLC4, KLF13, KLHL24, KLHL27, KLHL9, KLRG2, KMT5B, KRT32, KRT86,
KRTAP5-10, KRTCAP3, LDAF1, LDB2, LFNG, LGI3, LHPP, LMO3, LMTK1, LOXL4, LRCH2, LRRC36, LRRC61, LRRK1, LRRN1, LURAP1L, LY9, LYPLA2, MAGED1, MAGED2, MANBA, MANEAL, MAP1LC3C, MAP3K1, MAP3K13,
MAPK8IP3, MAU2, MBNL2, MBTPS1, MED20, MEGF6, MIEF2, MMP28, MOB3B, MPPE1, MPZL1, MTFR1L, MTMR11, MUC16, MXD4, MXRA5, N4BP1, NAA60, NANOS1, NAP1L3, NAT8, NCAM2, NEBL, NEDD9, NFAM1,
NICN1, NISCH, NLRP2B, NOL4L, NRBP2, NREP, NTN5, NUDT16, NYAP1, OAZ2, OBSL1, OOSP1, ORAI2, ORMDL3, OSBPL5, PARD3B, PBLD, PBXIP1, PCDH7, PDXK, PEX39, PGAP3, PHETA1, PHLDB2, PIERCE1,
PLA2G10, PLCD1, PLEKHA1, PLEKHM3, PLK2, PLS3, PLSCR3, PLSCR4, PLXNB1, PNPLA2, PNPLA8, PON2, POPDC1, PPIC, PPOX, PRKCSH, PRKCZ, PRR32, PRSS16, PSKH1, PTOV1, PWWP2B, PXK, PZP, RAB11FIP1,
RAB11FIP4, RAB15, RAB40B, RAB42, RARB, RASGEF1B, RCAN1, RETREG1, RETREG2, RETSAT, RFNG, RGPD6, RHOBTB3, RNF144B, RNF150, RNF19A, RNF38, RNF44, RNPEPL1, RRAS, RSPH1, RTL6, RXRA, S1PR2, SAMTOR,
SAP30L, SBNO2, SCARB2, SCD5, SEC24D, SEC31A, SELL, SEMA5A, SEMA6C, SERPING1, SGK3, SH2B1, SHANK2, SHISA4, SHISA7, SHKBP1, SHOC1, SHROOM3, SHROOM4, SIAE, SIGLEC14, SIRT3, SLC12A7, SLC16A4, SLC25A20,
SLC26A11, SLC30A10, SLC35E2B, SLC37A1, SLC38A7, SLC39A11, SLC44A2, SLC66A3, SLC9A9, SMIM1, SMIM14, SMPD1, SNN, SNX18, SNX33, SOX4, SPACA9, SPIN3, SPOCK2, SPSB3, SSBP3, STAP2, STK38, STOX2, SUMF1,
SUPT4H1, SUSD2, SYNPO2, SYT15, TACSTD2, TBC1D16, TBC1D19, TBCK, TBL1XR1, TBX19, TCEANC, TDO2, TEAD3, TEN1, TEX9, TGFB2, THBS3, THNSL2, TINF2, TLCD4, TLE1, TLE5, TMC4, TMEM139, TMEM150A,
TMEM210, TMEM219, TMEM44, TMEM86A, TMPRSS6, TNFAIP1, TNNI3, TNS3, TNXB, TOR1AIP2, TP53INP2, TPRA1, TRADD, TRAPPC6A, TRAPPC9, TRIM16, TRIM2, TRIM4, TRIM51, TRIM6-TRIM34, TRPM1, TRPM4, TRPV1, TSC22D4, TSPAN10,
TSPOAP1, TTLL3, TUG1, TXK, UBE2H, UBFD1, UBL3, UBQLN2, USP19, USP22, USP40, VASN, VPS39, VPS52, VSIG2, VWF, WBP1, WDFY3, WDR45, WDR59, WDR6, WDR91, WFS1, WIPI1, WIPI2,
WWC1, XKR4, XKR6, YPEL5, ZBTB22, ZBTB4, ZBTB5, ZC3H10, ZCCHC2, ZKSCAN2, ZKSCAN4, ZMYM2, ZNF117, ZNF197, ZNF396, ZNF436, ZNF641, ZNF676, ZNF862, ZSCAN2, ZSWIM4, ZXDA, ZXDB

Down-regulated or lower (743):
BCCIP, IKBIP, PRR11, XIRP2, SRP68, ZNF215, CNOT4, EGFLAM, WBP11, B3GALT5, KMT5A, WAPL, TRPC6, RPF2, SLC25A32, H1-5, NXPE1, ODF2, ITGA2, SYNE3, SULT2B1, NPM1, SEPHS1, NPIPB12, LEO1,
GTF3C6, NUP62CL, SOWAHC, FLVCR1, SRMS, PPARGC1B, BRIX1, ECT2, PRMT5, RFT1, KPNB1, ANP32E, TNN, CCNB1, MMACHC, CCDC86, TNPO3, LIPG, GTPBP4, CFAP20, TEK, AK2, MDH2, EPRS1, CCND1,
NUDC, MPC1, CASP8, STIM2, ISM1, SUV39H2, RPP25, PES1, SREK1, FERMT1, AHCTF1, CHCHD3, DUSP6, JPH1, HS3ST1, PPP5C, MRRF, SLC25A5, CDCA8, IDH3A, TMEM39B, XPR1, FGF1, METAP2, ANAPC1,
ITGA6, C17orf78, XYLB, CHAC2, ZC3H18, USP7, TEX30, USP36, TCOF1, CSE1L, VDAC1, OXNAD1, PIGA, GRWD1, PRR3, TRAP1, CHAMP1, UBE2S, NUP93, MRPL39, EHD1, FKBP4, RBM25, CKAP5, METTL3,
RGS18, TACC1, MON1A, ERRFI1, NUDT15, ETV5, NAV3, HSPA4, CDKN3, EME1, TUFM, ATP6V0A2, CDC27, RRP1B, PLXNA4, NSUN2, GABPB2, MTREX, POLR1B, CDK12, POC1B, LSM12, CARD10, HAX1, CPNE5,
DOLPP1, SLTM, EWSR1, NECTIN1, SSRP1, FZD4, EBNA1BP2, DUSP4, TDRD3, ANTXR2, EMC8, R3HDM1, HRNR, KIF23, ADAM8, KNSTRN, HROB, TCEA1, MRPS31, PRKCA, LIN54, MTHFD1, MAK16, WDR36, MED30,
RNPS1, BTAF1, MRTO4, SRPK1, NBPF20, ECI2, MGAT5, CCT8, ARFRP1, DCBLD2, NUP50, TMEM11, CEP120, XTBD1, DDX56, OXCT1, LRCH1, CELA2B, MCM8, GAS2L3, PSMD6, GPR3, PMPCA, TACC3, SARNP,
ETV4, MAMLD1, NCAPH, TMEM201, LARP4B, BUB1, SRGAP1, TPX2, CALM1, PSRC1, AGO2, MASTL, SCLT1, STK40, DDX55, TMEM33, STK26, PARP2, MRPL9, NOC2L, ZNF728, TMEM38B, CDKN2D, SLC43A3, YARS1,
BUD23, PNPO, TBX3, DNM1L, LRIF1, GRPEL2, JAG1, CD44, EGFR, CHSY1, KLHL4, TRAPPC4, HMGB1, ALG8, BLTP3B, CENPL, SLC45A3, MRPL37, LAMB3, CWC22, TTC13, UXT, CCNA2, POM121C, NOP2,
SYNGAP1, TSR1, SLC7A5, SLC8A1, KIF4A, UTP4, SPRED2, GRB2, NOLC1, YLPM1, CAPRIN2, CDK5R1, NPAT, KIF15, CEP290, TXLNG, HSD17B12, PYCR2, FAM20B, DNAJA3, ORAI1, GSPT1, PFAS, DEK, MRPL18,
PTDSS1, SRSF4, HMGA2, NCAPG, RRP12, CCND3, ARID3B, CCDC88A, BMS1, INTS13, TBC1D30, THAP10, UBASH3B, GNPNAT1, CNN3, BNC2, UTP11, RUMY1, LRRC8C, IRS1, ZNF598, DUSP7, SEMA7A, PLK4, NDUFAF5,
DVL1, PABPC4, DUS4L, USP1, ARHGAP22, TDP1, WWTR1, SMAD5, PLK1, KIF20B, FOXQ1, CDCA2, YEATS4, AREG, PRKDC, NBPF10, KIF11, TOP1, NEDD1, GPN3, KLHL15, ZPLD1, TGFBR3, TEX15, RBBP6,
NOL9, FTSJ3, SMC3, TRAF5, DBF4, C1QBP, VRK1, SNRNP40, ITPR3, TRIP13, RAD18, SH3BGRL3, PA2G4, CARNMT1, CAMSAP1, RANBP1, GNL2, PELO, EIF2B2, CRLF3, HNRNPK, TOMM34, RGS4, ADRA1B, TNFRSF10A,
NOC4L, ESF1, MKI67, LRRC10, TMEM200B, RPS24, MRPL16, OLA1, ZNF276, SLC19A1, ARHGAP11A, ISOC1, PMS1, FZD8, SCAF4, PSMD12, MDC1, CIBAR1, RRS1, TMT1B, SUPT16H, MOCS2, ZEB1, E2F4, DEPDC1,
PBK, RGMB, PNPT1, ADGRE5, SKA3, XCL1, CEP55, LSM10, ATRIP, CDCA7L, IFRD2, STX1A, MACIR, NAT10, MYH16, PHB2, DIAPH1, DENND6A, HDIP1, PRPF4, HERC3, MDM2, AXL, STEAP1, TENT4A,
SMC4, RFC2, NUP205, LIN9, LSM11, ERAL1, URB1, HIPK2, PSPH, RFWD3, MCMBP, EIF2S1, MRPL35, CCT7, FIP1L1, VDAC3, MAP4K4, WNT7A, TCERG1, DDX39A, HSPA9, CERS2, MRPS15, KCTD9, SERPINB8,
DSCAM, RAD21, DNAJC24, ANP32A, EIF2B3, TASOR2, ALG13, RBM27, SART3, CYB5B, EPB41L2, MCAT, CBFB, CLUH, ANGPTL4, AURKA, MIURF, SMN1, LBR, AATF, CIP2A, FANCD2, THOC3, CEP152, RASL11A,
SFXN1, SPTSSA, JMJD6, RTRAF, MAP3K4, HOOK2, SPRY4, NGRN, CCDC9, MFSD2A, COTL1, IMPDH2, ADSL, GDI2, LCLAT1, DCP1A, PTHLH, CCDC77, CSTF2, PHF5A, CAMK2N1, KCND3, SLITRK2, MTFR1, PPP4R3A,
IDH3B, MGME1, NUP43, MACROH2A1, TIAM1, BORA, TMEM158, TGFA, RBM17, NELFE, LANCL3, RECQL, CENPE, MCFD2, ASXL2, MAP3K9, BLM, FANCM, FOXM1, SHMT2, SSR1, PHLDA2, SMCHD1, PDCD11, RACGAP1,
UTP6, KNL1, FBXO31, PHLDA1, ADCK2, SERBP1, UBE2C, MARCHF4, ENTR1, XRCC3, CRLS1, PLK3, NOL8, HYI, ILF2, UTP15, NUP188, SLF1, TOP3A, POM121, CCT3, BDP1, ZNF26, ACP7, PPCDC,
MKKS, NUP37, SLC25A25, KIF18A, ANP32B, SLC36A4, CCDC18, TAF3, TNFRSF6B, SUZ12, SYNCRIP, HJURP, MICAL2, LRP8, CCDC85B, MLKL, PLP2, SPIN4, PDHA1, PAXBP1, DEGS1, STAMBPL1, NOL12, ZNF511, EXOSC2,
MTAP, DNTTIP2, IPO4, PTK2, UPP1, ANLN, HOXB3, RAD23B, DHPS, NUDT4, SHCBP1, PINX1, DESI2, NAMPT, SURF2, CDH4, ULK4, TRIB3, ESYT1, FXYD5, CCT5, PIMREG, TMED8, DDI2, TFAM,
DUSP12, KPNA2, ATAD3B, SIGMAR1, CDK1, PHIP, TRMT6, LDHB, TFAP4, CCDC47, AKAP12, LAD1, SLC25A19, ZFP91, SACS, TSEN2, CRTAP, LARP1, CDC123, NSMCE4A, DLGAP3, NDC1, MCUR1, DDX39B, GPATCH11,
EPHA2, E2F7, RAPGEF6, CYB5D1, ESM1, CTNNBL1, COPS3, QSER1, LRRC3, G0S2, HS3ST3A1, CCNF, SKA2, METTL2A, C7orf57, PRC1, ACOX2, ANKH, CACHD1, PRPF38B, GPAT3, RPS6, IPO7, PRPF19, LUC7L3,
RRP7A, TOR3A, DDX11, THRAP3, MRPL20, VTA1, SLC1A5, PPP1CC, ZNF473, MRPL17, SGO2, CHD1, SMC5, TTC1, TTL, NSD2, KBTBD8, CCDC59, SIMC1, DYNLT3, POLR3G, ERI2, VPS29, TMPO, DDX50,
APEX2, NT5E, PPP2CA, SRGAP2B, FAM216A, ERG, PSIP1, TWF1, SDCCAG8, ARSJ, SNRPA1, MYG1, RBM12B, ZC3HAV1, CDC25A, PPY, LEF1, CEP85, BUB3, MEAF6, HASPIN, EVA1A, AGPAT5, RHOC, HMOX2,
POLR3F, RRP36, RBM15, PRKAR2A, AIMP2, KIF2C, RBPMS2, CTU2, ASPH, GTF3A, CNOT10, PPP2R2A, ITGB3BP, AKAP11, TOX2, PHTF2, CDK8, ELOVL1, ZDHHC6, TGDS, SYN2, DDX46, GEMIN5, STX2, ANKRD40,
KIF14, HMGA1, ETS2, KIFC3, SMAP2, ELOVL6, ZSCAN5A, OR2B11, NFATC2IP, KIF2A, MTFR2, INIP, C12orf56, COA7, CDK11B, CKAP2L, CBL, DERL1, AFAP1L1, ATP2B1, SSH1, ATG16L1, SRFBP1, H4C15, TPM3,
NCAPD3, NIF3L1, NUF2, GMNN, STT3A, DNAJA4, HARS1, UCHL5, PUM3, FAM111A, FADD, SAAL1, HS6ST2, HSPA4L, TTLL4, ADORA2B, STIP1, ZNF296, RAD54L2, EIF3A, BCLAF1, SNU13, H1-4, CNKSR2, FOSL1,
EFHD2, TUBGCP3, KRR1, TBC1D31, STOML2, NETO2, FIRRM, AUP1, ORC5, EVI2B, NUP98, MRPS2, SASS6, NUDT21, SF3A3, HAUS6, DNAH14, MYBBP1A
